NELFB
Homo sapiens, Harmonizome dataset LINCS L1000 CMAP CRISPR Knockout Consensus Signatures

negative elongation factor complex member B. NELFB is a subunit of negative elongation factor (NELF), which also includes NELFA (WHSC2; MIM 606026), either NELFC or NELFD (TH1L; MIM 605297), and NELFE (RDBP; MIM 154040). NELF acts with DRB sensitivity-inducing factor (DSIF), a heterodimer of SPT4 (SUPT4H1; MIM 603555) and SPT5 (SUPT5H; MIM 602102), to cause transcriptional pausing of RNA polymerase II (see MIM 180660) (Narita et al., 2003 [PubMed 12612062]).[supplied by OMIM, Mar 2008] (NCBI Entrez Gene Database, 25920)

Link: https://ncbi.nlm.nih.gov/gene/25920
Set type: gene perturbation
Association: gene-gene associations by differential expression of gene A following perturbation of gene B
Measurement: gene expression by L1000 assay

Increased expression (250):
TM4SF1, MAP7, SRPX, MT1E, F2RL1, SERPINE2, CXCL8, MT1F, NAV3, FCGBP, PEG3, CDCA4, PLAT, ALDH7A1, DLK1, ARID4A, THBS1, TXNDC9, FABP5, TUBB2A, SSBP2, GSN, ALCAM, EHF, NAT1,
TGFBR2, STAT3, IL1B, KYNU, CYBA, CD59, DEFB1, IL6ST, BEX4, TNFAIP3, MBD1, CXCL1, AHR, AKR1C3, SCG5, ITM2A, MT1HL1, PTPRN2, LXN, ZMAT3, CTSS, FZD6, LCN2, SFRP1, TXNIP,
MT1X, GASK1B, DDX11, CCL20, SPON1, MEN1, SGK1, MYB, TMEM47, GRAMD2B, HSBP1, MT1H, THBD, GOLT1B, SST, CLCA1, ADAMDEC1, MYOF, SLC12A2, ANPEP, GALC, ABCA1, NT5E, GLIPR1, ALDH1A1,
RARRES1, EGR3, LGALS3BP, MT1G, ARMCX2, HIGD1A, BAMBI, KLK6, TSPAN31, PLIN3, MCL1, BCAS1, KRT20, MAP1LC3B, AREG, RRAGA, DNAJC12, KCTD12, SLC44A4, FBN1, PTPRD, ID4, ATP8B1, MARCKS, LGALS1,
CHN2, SLC35A3, FABP1, EREG, ARMCX1, MT1M, FAM171A1, OSMR, TFF1, PCSK1, RGS1, F2R, WWTR1, MANSC1, LITAF, SLC26A2, BCAP29, CHGB, SLC26A3, COG7, CDKN1A, PCDH9, STMN2, MLF1, MT2A,
AZI2, CPVL, CYBRD1, KDELR3, MX1, ISG20, PRNP, IFNGR1, GPR183, PHYH, FAS, ETS2, SLC27A2, PDCD4, COL15A1, JPT1, CKS2, MVP, GUSBP3, CNIH1, TAGLN2, BIK, TRPS1, OPTN, S100B,
ATP10B, PHLDA1, ANXA3, CFB, ADO, FAM30A, DUSP4, PTP4A1, SLC7A11, LGALS13, GTF2H5, CAPG, ZNF91, SPRY1, SMPDL3A, LGALS4, CCDC6, PCYOX1, ITPRID2, SLC39A9, ESRP1, IL15, CXCL2, SLC17A5, IMPA1,
QPCT, EDEM3, SLC4A4, NID2, TANK, DNAJC6, COL9A3, CLIC5, CNTN1, RPS27L, CEMIP, EAPP, PADI2, ZMYND11, B3GNT2, F3, MINDY3, LPAR1, SGCE, GDE1, YIPF5, POLDIP2, TSPAN8, CLCA4, DECR1,
IFIT1, DIXDC1, KRT23, SCAMP1, BHLHE41, EXOC5, HLA-DRA, SELENOP, NEBL, KLK10, GCH1, SRC, TOX3, ATP5MJ, RPS6KA3, IQCK, SCARB2, TMED7, TBC1D12, RIPK2, RIOK3, CAPRIN1, PRRG1, TRIM22, CRYAB,
ZKSCAN1, PLP1, HSPA2, ALDH1A3, SOSTDC1, QKI, GPR137B, EMP1, HIPK3, TSPYL5, ELK3, MUC2, NOTCH2NLA, COX7A1, DYNC1I2, SGPP1, AP1S1, PDE4D, ITGAV, EGR2, MARCHF7, MYO1C, EVI2A, MAGT1, SRPX2

Decreased expression (248):
DNAJA3, SLC6A8, RRS1, FASN, CDH3, TBL1X, BRCA1, AKAP8, MYBL1, HILPDA, PAN2, VEGFA, BCHE, SRRM2, HCRT, FOXM1, LPCAT1, PKD1P1, BRD4, BGN, TPSAB1, FKBP11, LY6E, CROCCP2, MGRN1,
SFTPB, ASPN, LONP1, CIAO3, DHFR, SF3A2, MID1IP1, FAM13A, KIF18B, SFTPA2, TCTA, AEBP1, EIF3B, TENT4A, MB, PGGHG, RRM2, GUSB, FEN1, POLD1, PFAS, KLF2, SUV39H1, NELL2, TLN1,
ZNF580, FHOD3, VAMP1, LMO3, COL6A2, PNISR, SLC16A1, RXRA, ARNT2, NVL, HK2, REX1BD, TCIRG1, CENPT, NCOA2, MBOAT7, ORC1, DDR2, BCL7B, MSX1, TCF7L1, NSUN5P1, SAFB2, PGAM1, GMPR,
RHOB, PRTN3, NRGN, IMPDH1, NPIPA1, SFTPC, SFTPD, DENND4B, PCOLCE2, NBEAL2, TMEM45A, TPI1, MTA1, STC2, UXT, SCD, GPI, KHSRP, PIK3CD, MEIS2, HDHD5, WDR13, INTS1, SEC14L1, ADISSP,
PLXNA1, RBM38, SLC25A6, MAGEA3, SLC2A5, MMP11, TRMT1, RNF187, ABCA3, PPDPF, SLC7A1, PCBP2, FLOT1, RNF44, TAGLN, NSD2, MPHOSPH9, HNRNPM, GINS1, ESPL1, SLC2A1, SLC4A2, THOC6, DNMT1, CAV1,
CLK2, PIEZO1, PAX5, VCAM1, BANP, AKAP1, ZYX, CDK5RAP3, CSK, MCM5, NCAPH, MDC1, TK1, TATDN2, SMARCC2, SMC1A, ATP6V0E2, TGFB1, TBL3, PAXIP1, ARID1A, ENO2, ORM1, ENAH, RAB29,
CAPN15, CDK14, ACADVL, IRAK1, PMM2, CBX7, NFATC3, ATP2B2, VARS1, FGFR1, HNRNPA1, PALM, COMP, ANGPTL2, NAA60, MCM3, CDC7, LUC7L, USP25, SIN3B, MAN2C1, DDX41, TSR3, NCOR2, PDLIM7,
PACSIN2, FCGR3B, INSR, NDC80, HNRNPL, FBLN1, NCKIPSD, GOLGA8A, PLA1A, MELK, ZNF692, RGS16, CHST2, E4F1, SNRPA, XIC, METTL17, CDK11A, ARHGAP45, ABCC1, TSC2, HSPA6, PRC1, NME3, MDN1,
FAM110B, NUSAP1, PRR5, DDAH1, IGFBP5, MAEA, KIAA0930, CSF3R, RALBP1, ZBED1, TBCD, TRIM52, CHI3L1, P3H2, DAZAP1, EFR3A, ATP1B1, COBLL1, AMIGO2, ZNF512B, CPSF7, CCNF, SH3BGRL3, C1R, FAM120A,
RAD23A, RHOT2, NR2F6, BCAT2, FZD2, AMPD2, SRSF4, RAD51AP1, TELO2, COL4A3, FANCI, LRRFIP1, PRKD2, UCKL1, ALDH4A1, FUS, DGCR8, SRM, HAUS3, DUS1L, ZNF107, MIOS, DGS2
